Experiment: ESRRB MUT MOUSE GSE8434 CREEDSID GENE 1047 DOWN
Species: Mus musculus (genes given as human orthologs)
Database: ChEA3 benchmark signatures
Content: genes that go down after a single transcription factor is knocked out, knocked down or overexpressed (GEO study)

Genes (333):
ABCA1, ABCC4, ABTB3, ACBD6, ACKR3, ACOT1, ACOT13, ACTN1, ADAMTSL4, ADD2, ADD3, ADGRL4, ADM, AHSP, AIF1L, AIFM3, AK3, AKT1, ALAS2, ALB, ALDH1A2, ALDH3A1, AMPD3, ANO8, ANXA8,
APOD, APOE, ARHGAP29, ARL15, ARSI, ARTN, ATP13A4, ATP13A5, ATP1A1, ATP1B2, ATP2C2, ATP6V0A4, ATP8B1, BHLHE40, BHMT, BMP5, BMP6, BMP7, BRAP, BSND, CACNB2, CALCA, CCDC3, CCDC85B, CD55,
CD9, CD99, CDKL1, CDKN1C, CDS1, CEACAM1, CEBPB, CENPV, CHCHD10, CHP2, CHPT1, CHRDL1, CITED4, CLCNKA, CLCNKB, CLDN11, CLDN5, CLIC3, CMBL, COL15A1, COL18A1, COMP, COX7A1, COX8BP, CPT1B,
CRHBP, CTXN3, DACH2, DAPK3, DAPL1, DBP, DCLK1, DCT, DDIT4, DDX3Y, DEGS2, DNASE1, DNM1, DRAP1, DSG2, DSP, DUSP1, DUSP10, DUSP4, EHD3, EIF5A2, ELOVL7, ENAH, ENO1, ENPEP,
ENTPD2, EPHX1, EPPK1, ETNPPL, F3, FABP3, FADS6, FAF1, FAM171A2, FAT2, FBP1, FGFRL1, FHDC1, FRK, G0S2, GALNT18, GAS6, GCHFR, GFRA1, GFRA4, GJB2, GJB6, GLRX5, GLUL, GOT1,
GPR143, GPX3, GRM4, GSC, GSN, GSTA1, GSTA2, GSTA4, GUCY1B1, H2BC4, H4C8, HCCS, HEBP1, HES1, HEYL, HGF, HIGD1B, HMGCS2, HMX2, HMX3, HPSE, HRAS, HS3ST6, HSBP1L1, HSD17B11,
HSDL2, HSPA4L, IFI27, IFITM1, IGF1, IGFBP2, IGFBP3, IMP3, ITGB5, ITIH2, ITIH5, KCNE1, KCNJ10, KCNJ13, KCNK1, KCNN4, KCNQ1, KCNQ1OT1, KIF26A, KLF2, KLF4, KLF5, KRT7, KRT79, LBP,
LIMS2, LMNTD1, LRRC26, LRRC4B, LRRC8D, MAL, MAOB, MAP3K6, MAX, MBD2, MBTPS1, MCAM, MCEE, MCL1, MCOLN3, MET, MITF, MLANA, MRGPRF, MT1A, MT3, MTARC2, MTCH1, MXI1, MYO5C,
MYOT, MYZAP, NABP1, NEAT1, NFE2L3, NIPAL1, NKAIN4, NPB, NT5C3A, NTN5, NUDT4, OCLN, PADI1, PCSK6, PERP, PFKFB3, PFKP, PGAM2, PGLYRP1, PHYH, PKP1, PLA2G7, PLAAT3, PLEKHH1, PLET1,
PLVAP, PMEL, PODXL2, POU3F3, PPARGC1A, PPP1R1B, PPP2R2C, PRELID3B, PRNP, PTGDS, PTGER3, PTGES2, PTPMT1, PTPRS, QPCT, RAB20, RAB24, RAB37, RAMP2, RASGEF1C, RASIP1, RBPMS, RETREG1, RLBP1, RNASE1,
RNASE4, RNF152, RNF222, RRAS2, RSPO3, S100B, SCAND1, SCN4B, SCN5A, SELENBP1, SEPTIN4, SEPTIN6, SHB, SHF, SLC12A2, SLC13A4, SLC18A2, SLC2A13, SLC31A1, SLC34A3, SLC38A5, SLC39A8, SLC41A1, SLC41A3, SLC45A2,
SLC52A3, SLC6A4, SLIT3, SMIM5, SOSTDC1, SOX18, SPINT2, SPP1, SRGN, SRSF2, SSBP4, STAC, STAMBPL1, STARD10, STK39, SULF1, SYTL2, TACR3, TBX2, TGOLN2, THEM5, TINAGL1, TLE5, TLR3, TM4SF5,
TMCC3, TMEM117, TMEM45B, TMEM61, TMIGD1, TNFRSF21, TNFSF13, TOB1, TRAF3IP3, TRIM32, TRIM44, TRIM47, TRIM8, TRPM1, TSC22D2, TSPAN15, TSPAN5, TSPO, TTC39C, TUBA4A, TYR, UBE2M, VDR, VEGFA, VEGFB,
VTN, WFDC2, WNK4, YRDC, ZFP36L2, ZFPM1, ZIC5, ZNRF2
